# RPS9

Organism: Homo sapiens
Source: Harmonizome dataset CM4AI KOLF21J CRISPRi Gene Perturbation Atlas
Set type: gene perturbation
Association: gene-gene perturbation associations by differential expression of gene A following perturbation of gene B
Measurement: gene expression by RNA-seq

ribosomal protein S9. Ribosomes, the organelles that catalyze protein synthesis, consist of a small 40S subunit and a large 60S subunit. Together these subunits are composed of 4 RNA species and approximately 80 structurally distinct proteins. This gene encodes a ribosomal protein that is a component of the 40S subunit. The protein belongs to the S4P family of ribosomal proteins. It is located in the cytoplasm. Variable expression of this gene in colorectal cancers compared to adjacent normal tissues has been observed, although no correlation between the level of expression and the severity of the disease has been found. As is typical for genes encoding ribosomal proteins, multiple processed pseudogenes derived from this gene are dispersed through the genome. [provided by RefSeq, Jul 2008] (NCBI Entrez Gene Database, 6203)

Increased expression (271):
DNAH2, SOAT1, ITIH4, NME8, LASP1, GMNC, MAP6D1, SHISA7, LOC124900192, NR4A3, BTC, EQTN, MYH7, PLA2G10, FNDC9, ARHGAP20, CLIC5, RNF112, ADAM7, PXDC1, BEST1, FXYD2, GPNMB, TNS2, PADI3,
PSKH2, NPSR1, ALDH1L1, EPN3, NOTCH2NLC, COL15A1, NT5DC4, VCX3B, SHC1, UPK3B, TNFRSF13B, CFAP99, GJA3, SYCP2, RNASEH1, LRFN4, GJA4, NAPSA, DNM3, CAPN11, ENPP3, SPDYE6, PDE6A, TMPRSS11B, ZNF740,
KEAP1, KCNJ4, PAX7, GYPB, CORO1C, ALPK2, KCNRG, ADAMTSL2, ABCG5, PTGER2, TDRD6, TMEM79, OSBPL7, CNTNAP4, NPAP1, PROKR1, OXCT2, IGFL2, CD1D, PTGES, PLIN4, DHDH, CX3CL1, TM4SF1, IPCEF1,
OR2AJ1, SPMIP2, VEGFD, MYORG, WASHC2A, STING1, NOP53, PRRC2A, CAPN9, PNLIPRP2, HTRA4, HEY1, MALRD1, GGACT, H2AC13, TAFA3, H4C2, SPATA31H1, FAM240C, CSP2, TMT1B, C17orf113, LOC122526780, H3C13, EZHIP,
GLYATL1B, DNAAF6, TMEM270, MARCHF9, FAM47A, BDKRB2, BDKRB1, CCS, CFAP45, ESR1, RNF113B, TLR3, CDKN2A, BTRC, CATSPER1, IDO2, SCN10A, BBS9, TSGA10IP, C1QL2, DERA, C1QTNF1, OR52E6, OR51M1, ARL14EPL,
NDP, PYROXD2, BEST3, MMD2, ZAR1L, PP2D1, MS4A13, TOM1, C6orf118, IRF5, PADI4, RPA4, KRT3, CCDC154, EDN2, OPRK1, RAD51AP2, ZDHHC11B, CRYBB1, S100Z, NOX3, CDHR4, TMEM204, HGFAC, P2RX7,
GREM2, EIF3CL, FER, CD8B, CHRM1, EPX, MAEL, LPAR5, SLC24A4, HSPB7, KPNA7, TBPL2, KCNF1, APOC4, RIN1, ADAM18, GBX2, CNR1, PPP1R27, DKK1, TMEM255A, ZNF831, FOXS1, DMRTB1, SEZ6L,
ITGAL, LGALS14, GPR68, PKIG, SLC22A24, ZCCHC12, KLK14, HK3, SNCAIP, FGR, SLC4A3, TH, EPHA5, GFRAL, GDPD5, TRHR, ANGPTL3, ADAMTS20, ATP1A4, IKZF3, RNF39, ARHGEF25, ASGR2, ZNF804A, MIXL1,
FGF7, FGF8, DHRS2, VCX, LGALS4, AVP, OCSTAMP, ADAT3, LRRIQ4, SLC35B4, PNOC, NPIPA8, GNRHR, B3GNT7, IL2RA, LGR6, TWIST1, MEIG1, VPREB3, DCST2, R3HCC1, SNX18, GLB1L, ASCL5, CD36,
CEACAM21, GPRC5D, IQSEC3, CDCP2, OR51I2, FASTKD2, LRRC20, NMRK2, MT1X, SRSF5, FBXO45, TBCE, BNIP1, FILIP1L, OPCML, GFRA2, SEPTIN9, RND1, GLDN, PRLR, CHST13, HS3ST2, CEP170B, FIS1, SLC30A1,
FANCG, SLC4A7, OST4, DPYS, SLC2A1, RUMY2, CCSER1, EFHD1, HTR7, SEC13, RBFOX1, PTCHD4, LYN, ABCB6, TIMMDC1, DBNDD1, MSRA, ZNF749, RALYL, SEMA3D, POLR1E

Decreased expression (126):
FMNL1, ZNHIT2, CCDC69, SETD7, ZNF791, RMDN2, PLAT, GADD45B, PIGL, TMX1, RDH5, KDM8, MON1A, DZANK1, JAKMIP1, MAP6, PCDH17, IRS4, CELSR3, GIT2, FNDC5, EGLN3, P4HA1, ZNF569, EXD2,
GPR137C, PROCA1, NDUFA6, DAAM2, MIPOL1, CCDC28B, LRRC49, CFAP418, PES1, SERINC1, RBM26, FKBP9, CRACR2A, MCAT, SLC68A1, BTBD7, DNAJC6, HSPA14, SH3PXD2B, ZMYM4, TMEM238, ZNRF1, MEN1, PPM1B, JMJD1C,
ZNF730, KLHL20, ECH1, PRMT9, UQCRFS1, RABIF, DYNLL1, DAZL, BRWD3, FBP1, FOXI3, KCNAB3, STYK1, ATP12A, MIEF2, TAS2R30, SRRM5, KRTAP5-11, CSF1, TMED8, STRIT1, TNS1-AS1, LOC124903233, CENPVL3, NSG2,
EPOP, BGN, PNLIPRP1, ELOVL2, IGSF1, TMEM278, SLC26A7, NAIF1, AZIN2, ZNF230, GSTM2, FCN3, STARD5, LENG9, PLXDC1, ILKAP, SYTL5, TMEM86B, BMP2, CD164L2, ADAM21, KCNH4, MEI1, GLYR1, SLIT1,
CSF2RA, PUDP, ITPRIPL1, TRAM2, FAAH, FCSK, RAB40B, TSPAN33, NUDT3, TLL1, DOK5, STRN4, NDUFS2, ZMYM2, PHF21B, JCAD, C1orf35, N4BP3, ABCG2, GIGYF2, PPM1H, USH1C, DOCK8, KCTD10, CMTM8,
TRIM44
